# CPC012 PC3 24H-mls-0435555.0001-10.0

Organism: Homo sapiens
Source: Enrichr library LINCS L1000 Chem Pert
Set type: genes differentially expressed after treatment with a drug or compound
Resource: https://clue.io/

Up-regulated or higher (51):
ADH5, APOC4, APOE, ARHGAP28, ARHGAP33, ARHGAP35, ASRGL1, ATP1A1, AURKA, BRCA2, CASP6, CCL25, CCR9, CDC27, CDHR1, CEP72, CEP83, CLDN7, CNTN1, CORO1A, CROCC, CTDP1, DDX28, DICER1, DOCK9,
EHD1, EMC7, EN1, EPOR, GDI2, HNF4G, HSD17B11, HSPH1, IGHM, IL6ST, JPT2, LOXL3, MAIP1, MELK, MNAT1, NOS3, PHGDH, PHKB, PTK2B, RAP1GAP, SLC27A3, SMC1A, SOX11, UBQLN2, VAV3,
ZNF586

Down-regulated or lower (19):
AHCYL2 ASB4 BAIAP2 BCKDHB C6orf62 CHN2 CRB1 DHX29 FCGR2C GPD2 HTR5A ITCH ITGA10 KCND3 MVB12B OGT PGM5 RMC1 WASHC3
